# BRD-K93788137_PF-431396_MCF7_24_h_3.33_um

Organism: Homo sapiens
Source: Harmonizome dataset LINCS L1000 CMAP Signatures of Differentially Expressed Genes for Small Molecules
Set type: small molecule perturbation
Association: gene-small molecule associations by differential expression of gene following small molecule perturbation
Measurement: gene expression by L1000 assay

Increased expression (21):
IFI6 FXYD2 DLK1 ANXA6 LGALS3BP C6orf62 PIK3IP1 ADA OPHN1 MXRA7 DDIT4 ADGRE5 MAOA 1060P11.3 GM2A FHL1 HMOX1 RAB40B TFPI2 TTC3 IFITM1

Decreased expression (11):
PRDX2, SLC1A4, APOC1, CX3CR1, SCGB2A2, RGCC, CFB, PDZK1IP1, LY96, CD36, GALE
